Set: Genes Down-Regulated In Expression In SA01 Vs VUB03 hESCs GSE7179
Species: Homo sapiens
Database: Enrichr library HDSigDB Human 2021
Study: GSE7179
Set type: gene signatures collected for Huntington's disease research
Resource: https://www.hdinhd.org/

Genes (448):
ACAD9, ACTA1, ADNP2, AIG1, AKTIP, ALG13, ALKBH3, AMMECR1, AMT, ANKRD16, AP5Z1, APOO, APOOL, ARHGEF5, ARHGEF6, ARIH2, ARMCX1, ARMCX2, ARMCX3, ARMCX4, ARMCX5, ARMCX5-GPRASP2, ARMCX6, ARMCX7P, ARRB1,
ATP11C, ATP5MJ, B4GALT5, B4GALT7, BCAP31, BCLAF3, BECN1, BEX1, BEX2, BICD1, BIRC8, BMP2K, BOLA2, BOLA2B, BORCS8, BRCC3, CARMIL1, CCDC169, CCDC59, CCDC85B, CCNQ, CDC23, CDC42SE2, CDK16, CEBPG,
CHCHD1, CHCHD7, CHIC1, CHM, CHRDL1, CLCN4, CMC4, CMSS1, CNIH4, CNOT9, CNPY2, COA3, COMMD5, COPRS, CORO1B, CSTF2, CTPS2, CTSB, CYFIP2, CYLD, CYP20A1, CYSTM1, DCAF12L1, DCAF12L2, DDX28,
DDX3X, DDX51, DEF8, DENND2B, DHX37, DKC1, DLG3, DTD1, DUSP11, EIF1AX, EIF1AY, EIF2AK3, EIF2S3, EIF2S3B, EIF3C, EIF3CL, ELP5, EMC1, EMC3, EMC8, EMC9, EMD, ENSA, EOLA1, EOLA2,
ERCC6L, ESYT2, EXOSC4, FAM124A, FAM199X, FAM241B, FAM3A, FAM50A, FANCB, FASTKD1, FDX2, FECH, FEM1A, FHL1, FLAD1, FOXM1, FUNDC2, GAK, GCC2, GCHFR, GDF11, GEMIN8, GFER, GGCX, GINS3,
GLA, GNB5, GPM6B, GPR143, GPRASP1, GPRASP2, GPRC5B, GRB10, GRIA3, GRK6, GSE1, GSPT2, GTF2B, H2AJ, HAUS7, HCCS, HMBOX1, HRK, HS3ST4, HSD17B10, HSPA1A, HSPA1B, IAH1, IDH3G, IDS,
ING3, IRAK1BP1, ITGB1, ITGB1BP1, JADE3, JMJD4, JMY, KCMF1, KDM5C, KDM6A, KIF4A, KIF4B, KLF7, KLHL34, KLHL4, KNSTRN, KPNA1, KPNB1, KTI12, LAGE3, LAMP2, LAMP3, LANCL2, LDOC1, LHFPL4,
LLGL1, LMBR1, LRAT, LRCH2, LRRC8A, LRRC8E, LSM10, MAGT1, MANEAL, MAP7D2, MAP7D3, MAP9, MAPKAPK3, MBOAT7, MCAT, MCMBP, MCOLN2, MCTS1, MECP2, MED14, MED29, MEG3, METTL1, METTL16, METTL21A,
MICALL1, MID2, MMGT1, MOCS1, MORC4, MORF4L2, MOSPD1, MOSPD2, MRPL20, MRPL43, MRPL55, MRPS2, MRPS33, MRPS35, MSL3, MSTO1, MTHFD2L, MTMR1, NAA10, NAA11, NAP1L3, NBDY, NDUFA11, NDUFB11, NDUFV3,
NEXN, NFE2L2, NFYB, NHS, NKAP, NKRF, NPFFR2, NQO2, NR2C2AP, NTRK3, NUP210, OBSL1, OCRL, OFD1, OSBPL11, PABIR2, PATJ, PAWR, PBDC1, PCGF5, PCSK5, PDHA1, PDK3, PDP1, PDZD11,
PEX10, PEX6, PGRMC1, PHF6, PHKA1, PHKA2, PI4K2A, PICALM, PIGY, PIP4K2C, PJA1, PLPPR4, PNP, POC1A, POLA1, POLE4, POLR1B, POLR1H, PPP1R15A, PQBP1, PRDX4, PRICKLE1, PRKCA, PRKX, PRKY,
PROK2, PRPS1, PSENEN, PSMB10, PSMD10, PTCHD1, PTGFRN, PUSL1, PXMP4, PYCARD, PYROXD1, QDPR, RAB9A, RANGRF, RAP2C, RAPGEF1, RAPH1, RASEF, RBBP7, RBM14, RBM14-RBM4, RBM33, RBMX2, REPS2, RFC5,
RGN, RHOD, RIMKLB, RIT2, RMC1, RNF113A, RP2, RPL10L, RPL31, RPL36A, RPRM, RPS6KA3, RPS6KA6, RRAGC, RTL8A, RTL8B, RTL8C, SAPCD2, SAT1, SCLT1, SCML2, SCN8A, SEPHS2, SEPTIN6, SETD3,
SF3B5, SFXN2, SGMS2, SH3GL2, SH3KBP1, SIN3A, SIVA1, SKP1, SLC10A3, SLC16A2, SLC25A10, SLC25A11, SLC25A13, SLC25A16, SLC25A43, SLC25A5, SLC35A2, SLC35C1, SLC60A2, SLC68A1, SLC9A6, SMC1A, SMG5, SMIM10, SMIM10L2A,
SMIM10L2B, SMIM12, SMIM3, SMPDL3B, SNAP29, SNAP47, SNRPN, SNURF, SOD2, SPATC1L, SRA1, SRSF2, SSR4, STAG2, STEEP1, STK26, STX3, SUPV3L1, SUSD1, SUSD5, SYNJ2, TAB3, TAC1, TACO1, TAF12,
TAF3, TAF5L, TAFA5, TAP1, TBC1D13, TBC1D16, TBC1D22A, TBC1D7, TBC1D8, TCEAL1, TCEAL3, TCEAL5, TCEAL9, TEX14, TFE3, TGFBRAP1, THOC2, TIMM10, TIMM22, TIMM8A, TLN1, TMEM164, TMEM177, TMEM18, TMEM220,
TMEM234, TRAK2, TRAPPC13, TRAPPC2, TRAPPC3, TSFM, TSPAN33, TSPAN6, TSPAN7, TTC32, TTC5, TXLNG, TXNL4A, UBE2A, UBE2Q1, UBL4A, UPF3B, USP11, USP7, UTP14A, UTP14C, VAMP7, VAV2, VBP1, VPS53,
VPS8, VWA8, WASHC2A, WASHC2C, WDR44, XIAP, XK, XPNPEP3, XPOT, YIPF6, YTHDC1, ZBED3, ZDHHC9, ZFAND2A, ZFX, ZNF557, ZNF558, ZNF593, ZNRD2, ZRSR2, ZRSR2P1, ZXDA, ZXDB
